Compound: gabexate
Species: Homo sapiens
Database: DSigDB
Evidence: expression signature from Connectivity Map microarrays

Down in HL60 cells (3):
- IL1B (interleukin 1 beta)
- ENPP2 (ectonucleotide pyrophosphatase/phosphodiesterase 2)
- CCL2 (C-C motif chemokine ligand 2)

Up in HL60 cells (30):
- TMOD1 (tropomodulin 1)
- CCL20 (C-C motif chemokine ligand 20)
- AREG (amphiregulin)
- ADORA3 (adenosine A3 receptor)
- SDC2 (syndecan 2)
- DNAJB12 (DnaJ heat shock protein family (Hsp40) member B12)
- IL13RA1 (interleukin 13 receptor subunit alpha 1)
- KLF9 (KLF transcription factor 9)
- ZFP36L2 (ZFP36 like 2 zinc finger CCCH-type)
- KLF13 (KLF transcription factor 13)
- RHOB (ras homolog family member B)
- IL1R2 (interleukin 1 receptor type 2)
- CCNA1 (cyclin A1)
- TPST1 (tyrosylprotein sulfotransferase 1)
- OLAH (oleoyl-ACP hydrolase)
- IRAK3 (interleukin 1 receptor associated kinase 3)
- ZBTB16 (zinc finger and BTB domain containing 16)
- PRKAR2B (protein kinase cAMP-dependent type II regulatory subunit beta)
- SAMSN1 (SAM domain, SH3 domain and nuclear localization signals 1)
- TSC22D3 (TSC22 domain family member 3)
- ACSL1 (acyl-CoA synthetase long chain family member 1)
- CSGALNACT1 (chondroitin sulfate N-acetylgalactosaminyltransferase 1)
- FLT3 (fms related receptor tyrosine kinase 3)
- ISG20 (interferon stimulated exonuclease gene 20)
- FKBP5 (FKBP prolyl isomerase 5)
- DUSP1 (dual specificity phosphatase 1)
- RCAN1 (regulator of calcineurin 1)
- RHOH (ras homolog family member H)
- PER1 (period circadian regulator 1)
- THBS1 (thrombospondin 1)

Down in PC3 cells (166):
SATB2 MPPE1 CDC42 H4C13 RAD51D H4C8 PDCD6 TRMO ABI1 ETNK1 APP SURF1 SCAMP1 SNORD58C CELF1 ANOS1 PCLO ZNF804A PGAP1 ARMC8 H4C1 NUCKS1 ERAP1 MAT2A QKI
H4C3 MEF2A BEX1 SRSF11 NCBP3 XK TRIM52 TFAM ANKRD12 DMAC2L H4C14 EEA1 ADPRM SLC25A37 SLC30A3 SNX24 PTBP3 SCG5 DNAJC6 RPL17 DHX29 PGK1 MEX3D ID2 CPD
VCAN BICD2 MED6 KDM7A H4C6 SLC4A7 VPS13A ZNF696 KAT2B ZMYND11 RSRP1 TSPAN9 FBXO11 MTMR3 RAB40B PTER GNS SNORD58A ID2B PCBP2 MYCBP SPEN CAMTA2 POLQ PPCDC
RNASEH2B MBD5 NEBL SSX2IP ATP10D VPS37A HAUS5 FGF13 PICALM H4C12 APTX RNF38 CEP68 GRSF1 CYP26B1 BCL11A SAP30 TWF1 NUDT4 TM6SF1 H4C4 RANBP1 RUFY3 H4C11 FNIP1
ENGASE ISL1 TTC17 MTMR9 EFEMP1 RANBP2 MAGEH1 SLC29A1 RAB2A EIF5B PLEKHJ1 CWC25 IFT38 TTC28 H4C15 HMGCR IL33R ATP6V0E1 DPYSL3 MSRB2 NASP DND1 PPFIBP1 PBX1 EDEM3
TNFAIP3 DIDO1 ATP2C1 NFAT5 NMT2 CCNG2 UTP18 ELOVL6 METTL3 CINP GJA9-MYCBP RC3H2 ARRB1 H4C16 SNORD58B LPCAT3 SF1 ASAP1-IT1 ABCC5 HYMAI PRRC2C HOXA1 ZNF200 H4C9 H4C2
MRPS12 CEP43 RAPGEF6 MZF1 VDAC3 H4C5 MTCL2 RPL17-C18orf32 KIAA0485 BMAL1 HDGFL3 ZBTB24 KRT7 FAXDC2 AHI1 SIDT2

Up in PC3 cells (82):
ABAT, ABCC6, ANK1, APOBEC3F, APOH, ARHGDIA, ATXN3L, BLK, BMP7, CALR, CAMK2A, CAPN3, CAVIN3, CCDC70, CD300A, CHI3L1, CLCA4, CLEC10A, CNOT3, COMP, CSHL1, CXCL14, CYSLTR1, DLGAP1, DUX1,
DUX3, DUX5, EEF1A2, EFCC1, EMILIN1, EPB41, FAM149A, FEZF2, FGF8, GRINA, HCG9, HOXB8, IFNA8, IGLV1-44, IL17B, KCNQ1OT1, KRTAP1-3, LINC00588, MAZ, MDM2, MIR622, MTMR3, MUC5AC, MYH11, MYH6,
MYH7, NHERF2, PADI4, PDE3B, PHLDA1, PKLR, POLR2A, PRDM2, PSD4, RARB, RPS29P28, SLC22A7, SLC6A1, SSBP3, SUPT20H, SVEP1, TEKT2, TGFB1, TSPY1, TSPY10, TSPY3, TSPY4, TSPY8, TSR3, TSSK1B,
TSSK2, TTC22, TTLL1, VSNL1, YWHAE, ZNF460, ZYX
